Organism: Homo sapiens
Source: Enrichr library LINCS L1000 Chem Pert
Set type: genes differentially expressed after treatment with a drug or compound
Resource: https://clue.io/

Up-regulated or higher (50):
- AGXT (alanine--glyoxylate aminotransferase)
- ALPG (alkaline phosphatase, germ cell)
- APEH (acylaminoacyl-peptide hydrolase)
- ASMT (acetylserotonin O-methyltransferase)
- ATP2C1 (ATPase secretory pathway Ca2+ transporting 1)
- ATXN7L1 (ataxin 7 like 1)
- BAX (BCL2 associated X, apoptosis regulator)
- BBS4 (Bardet-Biedl syndrome 4)
- C2CD5 (C2 calcium dependent domain containing 5)
- CAPRIN1 (cell cycle associated protein 1)
- CCNA2 (cyclin A2)
- CD4 (CD4 molecule)
- CDC42BPA (CDC42 binding protein kinase alpha)
- CEP290 (centrosomal protein 290)
- CHRNG (cholinergic receptor nicotinic gamma subunit)
- CHTOP (chromatin target of PRMT1)
- CREM (cAMP responsive element modulator)
- CYLD (CYLD lysine 63 deubiquitinase)
- DCUN1D4 (defective in cullin neddylation 1 domain containing 4)
- DIAPH1 (diaphanous related formin 1)
- EPHB2 (EPH receptor B2)
- ETF1 (eukaryotic translation termination factor 1)
- FBLN2 (fibulin 2)
- FEZ2 (fasciculation and elongation protein zeta 2)
- GAR1 (GAR1 ribonucleoprotein)
- GH1 (growth hormone 1)
- HLA-B (major histocompatibility complex, class I, B)
- HNRNPL (heterogeneous nuclear ribonucleoprotein L)
- HSPA13 (heat shock protein family A (Hsp70) member 13)
- ICAM3 (intercellular adhesion molecule 3)
- IFNA2 (interferon alpha 2)
- IGF2R (insulin like growth factor 2 receptor)
- IGSF3 (immunoglobulin superfamily member 3)
- IKBKE (inhibitor of nuclear factor kappa B kinase subunit epsilon)
- IPO9 (importin 9)
- JADE2 (jade family PHD finger 2)
- KCNK7 (potassium two pore domain channel subfamily K member 7)
- KLHL21 (kelch like family member 21)
- MISP (mitotic spindle positioning)
- NR2F6 (nuclear receptor subfamily 2 group F member 6)
- PIN1 (peptidylprolyl cis/trans isomerase, NIMA-interacting 1)
- PLXNA1 (plexin A1)
- PMPCA (peptidase, mitochondrial processing subunit alpha)
- PNLIPRP2 (pancreatic lipase related protein 2 (gene/pseudogene))
- PPIG (peptidylprolyl isomerase G)
- PRKAR1A (protein kinase cAMP-dependent type I regulatory subunit alpha)
- RGS5 (regulator of G protein signaling 5)
- SPR (sepiapterin reductase)
- ST3GAL6 (ST3 beta-galactoside alpha-2,3-sialyltransferase 6)
- ZWINT (ZW10 interacting kinetochore protein)

Down-regulated or lower (62):
ACO2, ALG8, ARL2BP, ATP2A3, ATP6V0A2, BBIP1, CACNB2, CCDC25, CCL5, CCNC, CDKN2A, CHML, CLEC16A, DBI, DDX4, DICER1, DIPK2B, DKFZP434A062, DPY19L2P2, DPY19L4, DUSP3, EGF, EHMT1, FGFR3, GATA3,
GET1, GUCY1B1, HDGFL3, HHLA1, HTR5A, HUS1, IPPK, IQCH, ITGA7, MEAK7, MELK, NEU2, NPAS1, NR0B1, NR2C2, NR2E3, OLFML2B, PGRMC1, PLEKHH3, PPID, PROM1, PVALB, RBM12B, SMYD3, TAF1A,
TAF4, TANK, TFAP2A, TMEM106C, UBE3B, WWC2, ZNF10, ZNF287, ZNF787, ZNHIT3, ZYX, ZZEF1

Gene list: CPD002 PC3 6H-thyroxine (l)-10.0
